Organism: Homo sapiens
Source: Harmonizome dataset Tahoe Therapeutics Tahoe 100M Perturbation Atlas
Set type: drug perturbation
Association: gene-drug perturbation associations by differential expression of gene following drug perturbation
Measurement: gene expression by RNA-seq

Increased expression (100):
- PDE4D (phosphodiesterase 4D)
- PDE10A (phosphodiesterase 10A)
- EFNA5 (ephrin A5)
- THSD4 (thrombospondin type 1 domain containing 4)
- KYNU (kynureninase)
- ARHGAP26 (Rho GTPase activating protein 26)
- SMAD3 (SMAD family member 3)
- CMIP (c-Maf inducing protein)
- CRIM1 (cysteine rich transmembrane BMP regulator 1)
- IMMP2L (inner mitochondrial membrane peptidase subunit 2)
- OSMR (oncostatin M receptor)
- UACA (uveal autoantigen with coiled-coil domains and ankyrin repeats)
- MCL1 (MCL1 apoptosis regulator, BCL2 family member)
- EGFR (epidermal growth factor receptor)
- DCBLD2 (discoidin, CUB and LCCL domain containing 2)
- NRIP1 (nuclear receptor interacting protein 1)
- PALM2AKAP2 (PALM2 and AKAP2 fusion)
- PITPNC1 (phosphatidylinositol transfer protein cytoplasmic 1)
- BMAL2 (basic helix-loop-helix ARNT like 2)
- ITGA2 (integrin subunit alpha 2)
- SMYD3 (SET and MYND domain containing 3)
- CEMIP (cell migration inducing hyaluronidase 1)
- HIVEP2 (HIVEP zinc finger 2)
- TFPI (tissue factor pathway inhibitor)
- ZSWIM6 (zinc finger SWIM-type containing 6)
- ABL2 (ABL proto-oncogene 2, non-receptor tyrosine kinase)
- DOCK4 (dedicator of cytokinesis 4)
- SLC35F3 (solute carrier family 35 member F3)
- CYP24A1 (cytochrome P450 family 24 subfamily A member 1)
- EPAS1 (endothelial PAS domain protein 1)
- GLIS3 (GLIS family zinc finger 3)
- ERN1 (endoplasmic reticulum to nucleus signaling 1)
- GFPT2 (glutamine--fructose-6-phosphate transaminase 2)
- TGM2 (transglutaminase 2)
- EEF1A1 (eukaryotic translation elongation factor 1 alpha 1)
- SMURF2 (SMAD specific E3 ubiquitin protein ligase 2)
- SAMD4A (sterile alpha motif domain containing 4A)
- ANO6 (anoctamin 6)
- NCEH1 (neutral cholesterol ester hydrolase 1)
- AKAP13 (A-kinase anchoring protein 13)
- FAT1 (FAT atypical cadherin 1)
- GRAMD1B (GRAM domain containing 1B)
- CYFIP1 (cytoplasmic FMR1 interacting protein 1)
- MAML3 (mastermind like transcriptional coactivator 3)
- TDRD7 (tudor domain containing 7)
- GRB10 (growth factor receptor bound protein 10)
- DOCK5 (dedicator of cytokinesis 5)
- ETNK1 (ethanolamine kinase 1)
- HSPA8 (heat shock protein family A (Hsp70) member 8)
- MYO9A (myosin IXA)
- MICAL2 (microtubule associated monooxygenase, calponin and LIM domain containing 2)
- TRAPPC9 (trafficking protein particle complex subunit 9)
- ZC3H12C (zinc finger CCCH-type containing 12C)
- ST3GAL1 (ST3 beta-galactoside alpha-2,3-sialyltransferase 1)
- FNDC3B (fibronectin type III domain containing 3B)
- HERC4 (HECT and RLD domain containing E3 ubiquitin protein ligase 4)
- EXT1 (exostosin glycosyltransferase 1)
- WWOX (WW domain containing oxidoreductase)
- KLF7 (KLF transcription factor 7)
- HERC1 (HECT and RLD domain containing E3 ubiquitin protein ligase family member 1)
- RAD51B (RAD51 paralog B)
- BMP6 (bone morphogenetic protein 6)
- CSNK1A1 (casein kinase 1 alpha 1)
- GBE1 (1,4-alpha-glucan branching enzyme 1)
- RIGI (RNA sensor RIG-I)
- EEF2 (eukaryotic translation elongation factor 2)
- PLSCR1 (phospholipid scramblase 1)
- TMTC2 (transmembrane O-mannosyltransferase targeting cadherins 2)
- SETX (senataxin)
- RUNX1 (RUNX family transcription factor 1)
- GPATCH2L (G-patch domain containing 2 like)
- KIRREL3 (kirre like nephrin family adhesion molecule 3)
- TUT7 (terminal uridylyl transferase 7)
- LRBA (LPS responsive beige-like anchor protein)
- TAS2R14 (taste 2 receptor member 14)
- SIPA1L3 (signal induced proliferation associated 1 like 3)
- EIF4G3 (eukaryotic translation initiation factor 4 gamma 3)
- MAMLD1 (mastermind like domain containing 1)
- DSCAM (DS cell adhesion molecule)
- PARP14 (poly(ADP-ribose) polymerase family member 14)
- DDX60L (DExD/H-box 60 like)
- DST (dystonin)
- EXOC6B (exocyst complex component 6B)
- SGMS1 (sphingomyelin synthase 1)
- PRKN (parkin RBR E3 ubiquitin protein ligase)
- PLEC (plectin)
- MYO1E (myosin IE)
- LAMC2 (laminin subunit gamma 2)
- ERC1 (ELKS/RAB6-interacting/CAST family member 1)
- SHANK2 (SH3 and multiple ankyrin repeat domains 2)
- CEMIP2 (cell migration inducing hyaluronidase 2)
- HDAC8 (histone deacetylase 8)
- CLTC (clathrin heavy chain)
- KIAA1217 (KIAA1217)
- JAG1 (jagged canonical Notch ligand 1)
- HMGA2 (high mobility group AT-hook 2)
- VCL (vinculin)
- TRIM25 (tripartite motif containing 25)
- SEMA3C (semaphorin 3C)
- JMJD1C (jumonji domain containing 1C)

Decreased expression (100):
FTL, TMSB10, SERPINE1, GAPDH, PTMA, MT2A, VIM, RPS6, RPS19, USP3, TPT1, MT1X, ACTG1, RPLP1, EIF1, ERO1A, KCTD9, HSP90B1, TOP2A, IGFBP4, GOLGA4, RPL23, HELZ, SPAG9, S100A10,
PFN1, RPL19, RPS8, NAP1L1, KRT81, RPL12, AKR1C2, PABPC1, KDM3A, NUCKS1, RPS24, TKT, S100A6, RPL35A, BASP1, RPS16, CANX, NDRG1, MDM2, PGK1, RPLP0, VDAC1, NAMPT, HSPA5, WDR45B,
RPS3, RBPJ, IGFBP3, WSB1, HSP90AB1, PTPRJ, RPL26, ANKRD11, RPS27A, RPL8, RPS13, PRRC2C, UBR5, WAC, NPEPPS, UBC, FMNL2, ARL6IP1, PKM, NUP58, SEPTIN7, MARCKS, SLC38A1, COXFA4L3, AKAP12,
RPS5, EIF4A1, HMGA1, ALDH1A1, RPL31, RICTOR, RPL28, PTBP3, FBL, RPLP2, TPI1, VEZT, RAB1A, LMNA, RPS11, HSPD1, ITGB1, ADM, TRA2A, RPL37A, RPL32, KLF6, POTEF, RSL1D1, ARID4B

Gene list: APTO-253_A549
APTO-253 perturbation in A549 cell line (Tahoe Therapeutics)
